Organism: Homo sapiens
Source: Harmonizome dataset CMAP Signatures of Differentially Expressed Genes for Small Molecules
Set type: small molecule perturbation
Association: gene-small molecule associations by differential expression of gene following small molecule perturbation
Measurement: gene expression by microarray

Increased expression (100):
ALDH3B1, ASAP3, BCHE, C8orf44, CACFD1, CACNA2D1, CCDC28B, CD1E, CDK10, CEP295, CLCN4, CRKL, CRYBG2, CSF1, CSF1R, CYP2C9, DAAM2, DCAF11, DCAF15, DGCR8, DHODH, DKFZP434C153, DNMT3A, EMC3, ESRRG,
FABP3, FAS, FCAR, FLT1, G3BP1, GPER1, GSPT1, HAPLN1, HNF4A, HSF1, ICOSLG, IGHG1, IL1RN, IL32, IRS4, ITPR2, KALRN, KCNAB1, KERA, LRRFIP1, MAPK11, MIOS, MLLT3, MRTFA, MSR1,
MST1L, NCOR2, NME5, ODAD2, OTUD4, PBX1, PCDH11Y, PGLYRP1, PHF14, PHF3, PHF8, PIK3R3, PLAAT2, PLCD1, PLK4, PPARD, PRSS8, PTGS1, REC8, RFPL3S, RNF32, RPL10, RPS14, RRP12, SAFB,
SCAPER, SH3TC1, SKP2, SLC14A1, SLC2A1, SOSTDC1, SPRED2, SQSTM1, SRSF7, SULT2B1, SWAP70, SYT5, TAF6L, TAS2R14, TBX1, TBXA2R, TCF3, TFCP2L1, TP53I11, TRIL, TRIM3, TUBGCP2, UBR4, UST, ZNF234

Decreased expression (97):
- PACS1 (phosphofurin acidic cluster sorting protein 1)
- RAPSN (receptor associated protein of the synapse)
- ALG12 (ALG12 alpha-1,6-mannosyltransferase)
- HHAT (hedgehog acyltransferase)
- IQSEC2 (IQ motif and Sec7 domain ArfGEF 2)
- ZBTB22 (zinc finger and BTB domain containing 22)
- LIME1 (Lck interacting transmembrane adaptor 1)
- DPYS (dihydropyrimidinase)
- H2BC15 (H2B clustered histone 15)
- ZIC3 (Zic family zinc finger 3)
- CHRNA10 (cholinergic receptor nicotinic alpha 10 subunit)
- ATAD5 (ATPase family AAA domain containing 5)
- THRAP3 (thyroid hormone receptor associated protein 3)
- EXD3 (exonuclease 3'-5' domain containing 3)
- CCDC198 (coiled-coil domain containing 198)
- BMP10 (bone morphogenetic protein 10)
- LUM (lumican)
- ZNF428 (zinc finger protein 428)
- ZNF862 (zinc finger protein 862)
- IL36RN (interleukin 36 receptor antagonist)
- CASP5 (caspase 5)
- ZNF280A (zinc finger protein 280A)
- LOC202181
- ASTN1 (astrotactin 1)
- RAB3IL1 (RAB3A interacting protein like 1)
- SPTBN2 (spectrin beta, non-erythrocytic 2)
- ZNF253 (zinc finger protein 253)
- SCN1B (sodium voltage-gated channel beta subunit 1)
- OXCT2 (3-oxoacid CoA-transferase 2)
- MGP (matrix Gla protein)
- H2AC4 (H2A clustered histone 4)
- ZNF408 (zinc finger protein 408)
- MTSS2 (MTSS I-BAR domain containing 2)
- IFT140 (intraflagellar transport 140)
- TSPYL2 (TSPY like 2)
- PBOV1 (prostate and breast cancer overexpressed 1)
- IFT54 (intraflagellar transport 54)
- COX6A2 (cytochrome c oxidase subunit 6A2)
- SLC16A6 (solute carrier family 16 member 6)
- TENM4 (teneurin transmembrane protein 4)
- EYA3 (EYA transcriptional coactivator and phosphatase 3)
- CLDN17 (claudin 17)
- KIAA0319L (KIAA0319 like)
- TCEAL2 (transcription elongation factor A like 2)
- CD79B (CD79b molecule)
- SLC5A2 (solute carrier family 5 member 2)
- EXO5 (exonuclease 5)
- ANP32A-IT1 (ANP32A intronic transcript 1)
- RNF2 (ring finger protein 2)
- ORAI3 (ORAI calcium release-activated calcium modulator 3)
- NOL4 (nucleolar protein 4)
- ADAMTS20 (ADAM metallopeptidase with thrombospondin type 1 motif 20)
- MRPS18C (mitochondrial ribosomal protein S18C)
- AMH (anti-Mullerian hormone)
- FURIN (furin, paired basic amino acid cleaving enzyme)
- IBA57 (iron-sulfur cluster assembly factor IBA57)
- ACE (angiotensin I converting enzyme)
- TUBA4B (tubulin alpha 4b)
- SCGB2A1 (secretoglobin family 2A member 1)
- PDK4 (pyruvate dehydrogenase kinase 4)
- PDE6B (phosphodiesterase 6B)
- BTF3P11 (basic transcription factor 3 pseudogene 11)
- TNFSF12 (TNF superfamily member 12)
- RBFOX1 (RNA binding fox-1 homolog 1)
- FAM120C (family with sequence similarity 120 member C)
- IL18R1 (interleukin 18 receptor 1)
- STIM1 (stromal interaction molecule 1)
- H1-3 (H1.3 linker histone, cluster member)
- PCDHA5 (protocadherin alpha 5)
- LY6D (lymphocyte antigen 6 family member D)
- MILR1 (mast cell immunoglobulin like receptor 1)
- ARHGEF38 (Rho guanine nucleotide exchange factor 38)
- PEX5L (peroxisomal biogenesis factor 5 like)
- DSPP (dentin sialophosphoprotein)
- ZXDB (zinc finger X-linked duplicated B)
- TFAP4 (transcription factor AP-4)
- RIBC2 (RIB43A domain with coiled-coils 2)
- ANKRD7 (ankyrin repeat domain 7)
- RGCC (regulator of cell cycle)
- SULT1B1 (sulfotransferase family 1B member 1)
- PAQR4 (progestin and adipoQ receptor family member 4)
- OR2F1 (olfactory receptor family 2 subfamily F member 1)
- DRC8 (dynein regulatory complex subunit 8)
- SLC6A20 (solute carrier family 6 member 20)
- GRM4 (glutamate metabotropic receptor 4)
- IL1RAPL2 (interleukin 1 receptor accessory protein like 2)
- HSPA1L (heat shock protein family A (Hsp70) member 1 like)
- ATP1A3 (ATPase Na+/K+ transporting subunit alpha 3)
- NIPAL2 (NIPA like domain containing 2)
- FRS3 (fibroblast growth factor receptor substrate 3)
- FGF23 (fibroblast growth factor 23)
- MTCP1 (mature T cell proliferation 1)
- DTX2 (deltex E3 ubiquitin ligase 2)
- SAYSD1 (SAYSVFN motif domain containing 1)
- RSPH14 (radial spoke head 14 homolog)
- USP20 (ubiquitin specific peptidase 20)
- HAMP (hepcidin antimicrobial peptide)

Set: selegiline-4065
